Organism: Homo sapiens
Source: Harmonizome dataset GEO Signatures of Differentially Expressed Genes for Viral Infections
Set type: virus perturbation
Association: gene-virus associations by differential expression of gene following viral infection
Measurement: gene expression by microarray

Increased expression (300):
IFIT5, HES1, GGA3, XAF1, EGR3, YTHDF2, IFI27, IFITM4P, LMO2, LOX, DNAJC24, UCK2, TRIM22, IL6, TOB1, SERPINB1, DUSP5, FASTKD2, RELCH, MAPK1IP1L, DUSP1, SEC11C, ZBTB2, NMI, TNFRSF11A,
SLC25A51, CARD19, MAFF, IFITM1, PLSCR1, ATL2, BSDC1, PRDM4, XPO1, KRT24, CDC27, PSMA2, IFI44, NAGA, IFI16, CDK12, BLZF1, LOC389906, SLC6A14, MIS12, HSCB, MIS18A, SECTM1, PRKRIP1, NCOA7,
DDX21, STYK1, SAMD8, SRFBP1, PTP4A1, FOS, PSMG2, FUT2, ACSL3, SLC39A8, ACAT2, TMTC1, IRF9, DDX60, DTX3L, MESD, RAB5A, MX1, CYP51A1, NLGN2, IER3, CD55, SNAI1, IFITM2, PRKCE,
ABCC3, RNF217, DYNLL2, TLR3, RIGI, BCL2L11, SAMD9L, TNFRSF10A, FYTTD1, H3-5, VSNL1, CLCF1, HERC5, HDX, FAF2, APOBEC3A, MAGT1, ZNHIT6, CEBPD, SLPI, H2AC8, ALDH1A3, LIPA, SAMD9, DTX4,
NBPF3, KBTBD2, RAP2C, OAS1, PCGF5, JUNB, ZC3HAV1, LAP3, TLK2, LIFR, STAT2, BAHCC1, IFITM3, BTG2, NFKBIZ, POLR3C, LPAR6, TOR1B, ARID3A, FBXW11, TTC39B, FAM135A, ERO1A, IL1RAP, MASTL,
NFIL3, LOC100129034, ERRFI1, HBEGF, ARHGAP27, MPZL1, NSMAF, DUSP2, DDX5, WASHC4, CHTOP, HSH2D, ZFP36, IFIT1, RNF39, BRIX1, CPEB2, MGARP, EPSTI1, MOCOS, RANBP9, ETV3, RGCC, PNPT1, SNRPE,
SLC4A4, TMEM87B, GRAMD1B, INPP5A, IFI44L, MAP3K5, STARD4, RTP4, OAS3, ZC3H12A, ABI1, FOSL2, YES1, SRSF7, CXCL2, SPRY2, IFIT2, TCERG1, PWWP2A, CORO2A, NEDD1, GPCPD1, RAB12, PCDHB2, TENT5A,
PPM1B, LSM12, UCHL3, DDX60L, LMO7, RASD1, ATP10A, PLIN4, AGER, ARHGAP21, EIF2AK2, S100P, TIMM9, YY1, GCN1, RIN2, NUP62, IFI35, EXOC8, C17orf100, DPYD, SOWAHC, MBD6, MAPK14, PIM3,
H1-0, CARD16, XPNPEP1, MICB, AHCYL2, CASP5, PLEKHH1, KCTD15, PHF11, NAIP, RBM3, KAT2B, AMBRA1, BHLHE40, UBQLN1, CLEC7A, TMC6, FBXO41, IFIH1, S100A14, GPX8, RBM11, URB2, BANK1, TK2,
GEM, CXCL1, MSL1, SMS, SLC1A3, PSMA3, BIN1, TRIM14, PLAT, MX2, RAB43, PTP4A2, HLA-F, SERP1, SLIRP, SOD2, VKORC1L1, USP31, RNF114, RPS6KA3, SP110, BDP1, ADAR, CXCL11, METTL14,
CNBP, PSME2, ZNF655, EGR1, H2BC20P, USP18, HMGCS1, LEMD3, STAT1, ATF3, ACSL5, ID1, PMAIP1, LAMP3, SP140, BCL2A1, ABCD1, EFNB2, RCN1, ZNF620, RUSF1, PAX9, IL1R1, BDKRB1, FAM89A,
TPCN1, PABIR3, ZMYND8, CREB1, HERC6, PTN, INTS12, DHX58, SLC29A3, NAA15, PTPN2, RREB1, TGM1, CYLD, ACSS2, SGK1, BST2, FBXL14, NAV1, HEXB, SLC9A3-OT1, RNF111, FRYL, THOC6, ZCCHC2

Decreased expression (300):
RPA2, HMGB1, AIG1, UBE2E3, LYRM9, NEK9, DDB1, SEPHS1, SLC35E3, TFCP2, FAM86FP, TOM1L1, NUCB2, DNASE2, STRBP, CUL5, MAPK1, NUBP1, TTTY14, LRRC37BP1, TOP3A, DAZAP2, APMAP, TMEM147, ANKRD27,
MPP7, GLO1, NPC2, LINS1, RAB14, HINT1, LOC100506990, FAM117B, CXADR, ECI2, OSBPL9, PAIP2B, SNX24, AGTPBP1, FTH1, PEX2, PCDH9, PSMD14, BECN1, SELENBP1, FAM174A, COPA, MAEA, ITGAV, TMT1A,
BRK1, GALNT11, GGCT, LOC389831, ZNF587, ADGRA3, MAPDA, UBL3, PTPN13, TMEM203, NOP9, PLEKHB2, FAM53B, POLH, NIPAL3, BORCS7, LACTB, MBOAT2, CCDC91, CEP135, SCCPDH, ATG4A, RWDD2A, NEBL, COMMD8,
GFM2, VTI1B, DNASE1L1, IFT80, HSP90AA4P, RPRD1B, PIGT, ASH1L, ATP6AP2, FANCF, DNAJC16, ARMC1, RADX, TMEM232, TARDBP, TWF1, TMEM86B, RAB28, CDC42BPA, FANCB, NDUFA7, ZNF436-AS1, ITGA6, JPT2, POC1B,
PARVA, SLC25A16, TCEAL3, SDHC, UBE3C, TSEN54, MED17, LNPK, TSEN34, VPS41, BBS10, CCDC127, RILPL2, MYB, PPP1R14B, AKR7A2P1, EIF3I, ATG5, PSMD1, CDC16, NEU1, TXNRD3, THAP7, TMEM230, STOX2,
RPL32P3, FAM50B, COQ6, OOEP, YARS2, CORT, RALGPS1, LOC100287015, PPP1R7, TALDO1, DNTTIP2, IFTAP, NUDT4, ADH5, CMTM4, ZNF197, PARS2, DR1, WDR1, ALKBH4, TTC23, ANGEL2, ZMAT3, GLMP, TRMT10A,
GCC2, CTNNAL1, CAST, GOLM2, PTPRN2, ZMAT2, PYCR2, FGGY, HSDL1, ORC5, RWDD4, KCMF1, FAM174C, ANAPC4, TUBA3D, ZKSCAN3, UPF3A, GATC, CYP2U1, TTC8, GGT6, TTC21B, TRUB2, USP16, CYP20A1,
GSTA5, TOP2B, ZNF248, ATR, CROCCP2, TSPYL4, FAM171B, KIF3B, VPS50, MGST1, PSMC1, ARL6IP1, WDR35, UPF3B, RNF14, LRRC57, APTX, NBEA, SLC30A2, PDCD2, DCPH1, TAX1BP1, LY75, YIPF6, WSB2,
NOA1, TMEM70, CMTM6, MLYCD, LOC100133091, KIAA1191, CDK14, NUDT14, RAB11A, MPC2, HAUS2, LIMA1, MZT2B, HEY2, DNAJC10, LAPTM4A, KTN1, PIP5K1B, KCNAB2, ZNF337, ANKRD28, SBNO1, EFCAB10, TMEM218, RPS6KA1,
LOC100133050, DEPDC7, LANCL2, HOXA3, HADH, EXOC4, ATP5F1A, MRPS5, GATD3, H4C3, FLJ42627, BTBD1, OSBPL6, DAD1, PDK3, MAFB, PIGC, MARCHF6, ADGRV1, ENPP4, EIF3F, CTR9, PLCE1, IGBP1, ZNF20,
UBB, CALM1, NUP85, NGLY1, LOC100507053, NDUFS1, SMARCD2, EFHB, TPP2, BLCAP, ANKRD13C, FMN1, ANTXR1, NAA35, DDX6, SMARCE1, TMX4, RNFT1, NDN, UBL5, PSMD10, SURF2, DNAAF6, PAFAH2, MEGF9,
HSPD1, H4C15, CCDC28A, NAT1, LRRC37A2, KBTBD4, SMAD2, RO60, FAM168B, SKP1, KREMEN1, PPT1, DIDO1, EEIG1, MINDY3, DDHD2, PIGV, UACA, HDAC5, ENOX2, RPAP3, ARB2A, IDNK, SHTN1, KAT7

Gene list: SARS-CoV_72Hour_23935999_GSE47961
Study: GSE47961
Link: http://www.ncbi.nlm.nih.gov/geo/query/acc.cgi?acc=GSE47961
